# chloropyrazine-6148

Organism: Homo sapiens
Source: Enrichr library Old CMAP
Set type: genes differentially expressed after treatment with a drug or compound
Resource: http://www.broadinstitute.org/cmap/

Up-regulated or higher (100):
DRD5, KREMEN2, ATP9A, B4GALT1, RAB6B, FGD1, TRPC2, DGKG, RPS28, ADAMTS13, JAK3, IL22, PRPH2, NFATC1, GPR137, CDS1, TRIM3, THY1, SIGLEC1, CD47, KLHL3, DNASE1L2, CXCL3, SMAD3, LSM4,
RASGRP3, DNAJC4, CDH19, PROM1, NTF3, TPM1, NUDT18, FAS, TPM3, ESR1, NOX5, SAA4, HPGDS, SPOCK2, CLDN7, REC8, CNMD, FAIM2, ARHGEF11, ACP5, GAS1, KCNG1, PPP1R3C, IFI44L, FLOT1,
ACTN2, ZNF76, LY6G6C, ABCG2, MTOR, DAB2, IL18RAP, PCNX1, TMLHE, ING4, ABTB2, TMEM51, MBNL2, PMFBP1, TNFRSF10C, CHRNG, GRIN1, TP53TG1, OVGP1, TIMELESS, TGFBI, WTAP, IQSEC1, BCAR3, ATN1,
HTR1E, ECE1, PIGZ, FGF6, PTGER4, SIT1, MRPL41, SAFB, GATA2, PTCRA, IGKV1D-13, HLCS, ANGEL1, OPTN, MGLL, ICOSLG, HTR7, CSF2, COL10A1, CFAP410, CRYAA, KCNB1, MROH7, BAIAP3, KLK7

Down-regulated or lower (100):
DNAL4 OR1G1 VN1R1 MUL1 USP18 DNM3 LOC171220 DYSF LOC730101 ZNF324 BBS1 UAP1L1 KBTBD4 MBOAT2 CEP97 LOXL3 POLL LOC157562 MAP3K1 DHRS3 PPP1R26 PGP CLCN5 IRX5 TRAF1
PODNL1 HTR1B PPP6R3 SHPK PLCB3 RNF126P1 TFAP4 RTL10 SCGB2A2 ST8SIA4 RNASEL USP5 CCL20 SLC29A3 CLCF1 KIF17 IFT81 LOC390998 CRMP1 ZNF428 SMUG1 MAPK3 RSPH14 SMARCB1 FOXRED2
PRICKLE3 RPP25 GPC3 TCN1 GTF2A1 TUFT1 YY2 VILL IL12RB1 NT5M DNASE1L1 UBQLN4 UNC119 TAS2R10 TUBB2A SPACA9 PDE12 MXD3 TMEM134 SKA1 SERPINI2 TUT1 COLQ HDAC7 RHBDF2
PIPOX ANKRD13C-DT TEX15 DDX6 SLC35F6 OMG SMR3A TIMP2 SGCE TAGLN AQP9 TGFBR1 BRAF JHY LINC01963 IKZF5 BIRC3 CCRL2 SALL2 ERMAP H1-6 ZNF574 AEN CLIP2 TESK1
